Organism: Mus musculus
Source: Enrichr library RNAseq Automatic GEO Signatures Mouse
Set type: genes differentially expressed between conditions of a GEO RNA-seq study

Up-regulated or higher (250):
Cep41, Aplp1, A930011G23Rik, Smoc2, Man2b2, Mzf1, Tspan33, Cdh13, Pkp2, Kpna2, Rarres2, Slc22a4, Hexb, Plcl1, Nlrx1, Tnfaip8l3, Lrpap1, Clxn, Thbs4, Slc1a6, Klhl38, Shisa4, S100a6, Slc17a5, Rftn1,
Gaa, Grem2, Spink8, Sh2d3c, Coq8a, Slc7a4, Itm2c, Rps27rt, Oscp1, Gstz1, Zfp941, Krt12, Fahd2a, Zfp46, Nbl1, Crocc, Ldaf1, Glra3, Tmem125, Prkcg, Tpd52l1, Ddn, Brat1, Gm14150, C3,
Slc22a15, Ace, Camkv, Fbxo10, Plch1, Gpr6, Abcd1, Dusp15, Grb14, Gpr83, Xylt1, Nkain1, Abcb10, Spint1, Tas1r1, D430019H16Rik, Grin3a, Ptprf, Cpe, Pyroxd2, Slc60a2b, Csf1r, Rxfp1, Carhsp1, Mfge8,
Riox2, Cfap144, Rnase4, Myh7, Meltf, Gap43, Man1a, Fuz, Cpne1, Tcta, Scn7a, Izumo4, Pnma8a, Rogdi, Dusp19, Plxnb3, Islr2, Arhgef28, Gm14276, Maob, Ecel1, Cdh18, Usp43, Syt17, Inpp5d,
Ptpre, Lypd1, TAZ, Tk2, Rps6kl1, Tmem43, Bmp3, Cfap52, 1600014C10Rik, Lsp1, Trabd2b, Usp22, Pdgfra, Pdlim2, Bcr, Olig1, Mpp4, Pik3ip1, Usp35, Drd1, Gdpgp1, Cx3cr1, Sult1a1, Dglucy, Syn2,
Abcb8, Nkain2, Ypel1, Zfp503, mt-Co2, Clu, Chpf2, Caly, Dock9, Drc7, Kcnj2, Chid1, Pwwp3a, Myo1h, Grb10, Rgs14, Tnfrsf13b, Slc39a11, Ppp4r1l-ps, Il10ra, Jph4, H3c2, Plxdc2, Rac3, Ccdc74a,
Ikbkg, Rwdd3, Cpt1c, Ctxn2, Ulk4, Ass1, Gsta4, Stum, Zfyve27, Blnk, Fancd2, Hpcal4, Plin4, Slc35a2, Rtkn2, Rsph9, Dsel, Acp2, Aldh3a2, Thtpa, Dsc2, Copz2, Fbxl4, Bcl9, Gm8615,
Trpc5, Antkmt, Lipt1, Cbr4, Scaf1, Spag6l, Sphkap, Rspo2, Pappa2, Slc12a9, Crim1, Ehbp1l1, Havcr2, Pfn4, Scd4, Cc2d1b, Tmem175, Tmem205, Gstm7, Spc24, Neu4, Cnih2, Mamstr, Pkn1, Stxbp4,
Prmt2, Pkia, Tppp3, Bloc1s2, Arl6ip1, Smim10l2a, Arsj, Adissp, Wnt7b, Neurl1a, Wnt1, Rpl15-ps3, Fxyd6, Tenm1, Nckap1l, Slc6a7, Idh2, Snx15, Skap2, Pgam2, H2-Ob, Sppl3, Rasgef1a, Trub2, Bche,
Sprn, Morn4, L1cam, Fchsd1, Mt1, Chmp1a, Thnsl1, Slc25a22, Cog1, Fank1, RP23-253I14.4, Ccn3, Rsph4a, Rnft2, Cdk18, Lpcat2, Slc35f1, Erich3, Orai2, Htr1a, Rhob, Rin1, Eid2b, Ric8a, Sema6b

Down-regulated or lower (250):
1700123O20Rik, Acin1, Actr3-ps, Adcy4, Adgrl4, Akap12, Akap17b, Akr1c18, Anapc13, Ank1, Ark2n, Arl3, Arl5b, Atf4, Auh, B230217C12Rik, Bbs5, Bcl2, Bcor, Bdnf, Btaf1, Btbd3, Btnl10, Bub1b, Caap1,
Cacng7, Capza1, Carnmt1, Cast, Cavin2, Cckbr, Ccnf, Cdkn1a, Cerk, Chd2, Chordc1, Chrm2, Cnot4, Cntf, Cox7c, Cpsf6, Creld2, Crem, Cry1, Cspp1, Cux1, Cyb5r4, Cyp2a5, Dapk2, Ddx50,
Dennd5b, Dnajb11, Dnajb5, Dnajb9, Dnajc3, Dusp14, Dusp4, Dusp5, E2f4, Ece1, Egr3, Eif1b, Elovl6, Eno1b, Erp44, Etnppl, Fam133b, Fgf9, Fmr1, Fndc5, Fosl2, Foxc1, Fst, Galnt7, Galntl6,
Gem, GM10702, Gm10705, Gm11231, GM11518, Gm14776, Gm21092, Gm28036, Gm4735, Gm4767, Gm6123, Gm9531, GM9747, Gm9938, Gramd1b, Grid2ip, Gucy2g, H1f5, H2bc18, H4c4, Hnrnpf, Homer1, Hpf1, Hspa1a, Hspa1b,
Hspa5, Hspb1, Hspb3, Hsph1, Iars1, Ifrd1, Il1rapl1, Insyn2a, Ints8, Irs2, Itpkc, Jmjd6, Kcnab3, Kcnh5, Kdm7a, Khdc4, Kitl, Klhl14, Kpna2rt, Leo1, Lipg, Lrrc75a, Lyset, Lysmd3, Magoh,
Mamld1, Manf, Map3k14, Mapk4, Mdm2, Med7, Midn, Mpp3, Mvd, Mxd1, Mycn, Naa16, Naa50, Nab2, Nans, Nck1, Nes, Nfil3, Nfkbid, Nlrp5-ps, Nog, Numb, Nxf7, P4ha1, Papola,
Parva, Paxbp1, Pcdhga11, Pcdhga5, Pcdhgb6, Pcf11, Pcsk1, Pde6b, Pdia3, Pdia4, Per2, Phf21b, Phf23, Plekha3, Plekha5, Plekhh3, Plekho1, Pmpcb, Polr2k, Pparg, Ppp1r15b, Ppp1r3c, Ppp4r3a, Proser2, Prpf3,
Prpf39, Ptar1, Ptges3-ps, Ptpn1, Pwwp2a, Pygm, Rbm12b1, Rbm12b2, Rbm41, Rbm48, Relb, Rnf166, Rnf17, Rnf19a, Rpl15-ps2, Rpl15-ps6, Rwdd4a, Sclt1, Sdf2l1, Sertad1, Aig1, Sh3bgr, Sik2, Sipa1l2, Slc20a1,
Slc25a5, Smc5, Smc6, Snrnp48, Spin4, Srp54a, Srrt, Srsf10, Srsf7, Ssb, Stag1, Stk40, Sycp1, Taf5, Tbc1d1, Tet3, Tiparp, Tmem52b, Tmem65, Top1, Tor3a, Tpm2, Tpt1, Tra2a, Tra2b,
Trpm3, Ttf2, U2af1, Ube2g1, Ubxn4, Ugt2a1, Uqcrb, Utp18, Vav3, Vegfa, Xbp1, Ybx1, Ythdc1, Ythdf3, Zbtb24, Zbtb40, Zdhhc5, Zfp143, Zfp326, Zfp51, Zfp830, Zfp948, Zfp960, Zfp970, Zup1

Set: Dysregulation Rna Splicing Tauopathies GSE109226 1
Study: GSE109226
